Organism: Homo sapiens
Source: Harmonizome dataset LINCS L1000 CMAP CRISPR Knockout Consensus Signatures
Set type: gene perturbation
Association: gene-gene associations by differential expression of gene A following perturbation of gene B
Measurement: gene expression by L1000 assay

Increased expression (249):
PIP, SERPINB2, TTN, RPS6KA5, CLU, FBN2, MEF2C, SNAP25, LTF, MAP7, RB1, NUSAP1, BASP1, ITPRID2, TIMM9, GSTM3, RHOB, MYBPC1, TGFB1, ITPR1, PRKACB, XIC, PDZK1, TPD52L1, DUSP5,
GUCY2C, HSPB8, SLC4A4, GALNT7, PEG3, ZBTB35, COL4A5, CITED2, SLN, RCAN2, TNNC1, EIF5, SPRR2B, CGA, ACTA1, S100A7, TNNC2, PACSIN3, TBC1D9, GOLM1, ABHD6, MB, CALML5, OLFM1, BTG1,
MYL2, STK10, HAT1, AZGP1, WNT5A, DAPK1, CFD, BIN1, MYL1, DGKD, RCBTB2, NFATC3, MED13, TNIK, TRIB3, TPBG, E2F2, CRYM, MYOT, CKM, WASL, ATP2A3, HOXB6, ACADM, HOPX,
REEP1, JUNB, ABCD3, SERPINB8, CALML3, MAGEA3, PAX6, NEFH, CD164, TFF1, TMEM260, IGF2BP3, CSRP2, NR4A2, SNAPC1, RELB, KLHL41, NRCAM, TNNT1, TYMS, CYP2B6, TSPAN5, RNF167, PMM1, MEG3,
CNOT4, SLC38A1, ENO3, NDRG1, ATP2B1, SMARCB1, PKM, SLC16A1, ERBB4, CPS1, SLC39A6, SPART, FCER2, CST7, DES, ARID4A, TNNI2, NQO1, AHCYL1, KIT, ZFP36L1, HACD3, SLC1A3, CST4, CX3CR1,
PFKM, MLLT11, HOXC10, FLNC, LTBP1, ZNF148, ACTC1, CYP26B1, DYNLT3, TFF3, MYBPC2, PRODH, ETNPPL, RYBP, CYB5A, CHI3L2, NOVA1, APMAP, TPM4, PROM1, SCGB1D2, PCLAF, CEP350, LYPLA1, HMG20B,
KIF5C, PDP1, TARP, TMEM45A, SCGB2A2, RXRA, PRR4, INTS6, HDDC2, GTPBP8, NIBAN1, GRAMD1B, CLCA2, PYGM, NEFM, SLC2A3, HMGCS2, SELENOW, SPRR1A, TARS1, RABGAP1, SLC16A6, CD34, TULP4, BSG,
GATM, NHERF1, SLC1A1, RASSF2, HSPA4L, FOXL2, MAGED2, SERPINB3, SND1, CA11, CDK18, CALB1, DMD, CXCL8, SYNE1, ING3, MYH2, BMP6, ANXA6, PRB4, ANK3, TNNI1, NVL, MYOF, GPM6A,
HCRTR1, SMPX, ALDH6A1, PILRB, PPP2CB, RNF141, OPHN1, ETHE1, SCAMP4, ATP2A1, HBP1, CNPY3, TSPO, ORC5, DIO2, CCNG2, EZR, RDX, NAXD, GATA4, JAK1, TSC22D1, PSD3, FRS2, PRB3,
TCAP, SLC7A8, ZBTB38, PTP4A3, ACKR3, HOXB2, MYL11, ZIC1, ACOX2, WIPF1, RAB14, GNB2, CISH, SHC1, CST1, AUH, CDKN1A, MXI1, ACTN2, PIP5K1B, ELOVL4, MYOZ2, RMND1, IGSF3

Decreased expression (250):
GNAS, PLAT, OLFM4, RPS4Y1, CHI3L1, A2M, CDH1, CXCL14, CLIC5, TIMP3, SERPINF1, ZFP36L2, CXCL10, LSM5, PITX3, SPINK1, LXN, GABRP, DUOX2, G3BP1, DPYSL3, SERPING1, THBS1, SOX11, S100A10,
EIF1AY, MCOLN1, NPY1R, PHLDA2, SERPINA1, ANOS1, MSLN, S100A8, SLC6A14, PUF60, C3, TLCD3A, MYH10, PLAU, CFI, MFAP5, TUBB2A, CRABP1, TMEM158, PRKCA, KDM5D, JCHAIN, CEACAM5, SPARC, POLR2D,
TGM2, TRIB2, SERPINB5, SPON1, TRIM29, ADH1B, CXCR4, MRPS16, DEPTOR, KRT7, PSMB9, NPTX2, MET, RARRES1, THBS2, ASS1, CP, PLXNA1, CHPT1, TGFBI, TUBA1A, ARHGEF40, IDO1, XYLT1, TMEM131L,
CXCL9, PID1, CYP4B1, MXRA5, DEPP1, TMT1A, GPX7, IGFBP2, AOC3, LAMB3, NEDD9, DDIT3, MFGE8, CCN2, ALDH5A1, HEBP2, CRIP2, ASPN, IGFBP5, AMMECR1, PSMD10, TM4SF1, XPO7, MXRA7, LYPD1,
PRR7, FOXG1, TRMT2B, PDGFD, AREG, PARP4, ELF3, SCNN1A, TCTA, TFRC, PAK1, ANPEP, ACOT9, CEACAM7, ACSL1, BID, ST6GAL1, NFIB, MPZL2, SMCO4, SPINK4, CYP3A5, LYZ, ITGBL1, HNMT,
DIAPH2, APOL1, PNMA8A, NDUFA1, FEZ1, ZBTB10, TCN1, SORBS1, HSD17B6, SMAD7, MIR22HG, L1TD1, CX3CL1, SERPINB9, MUC16, CILP, KCTD12, ZW10, NID1, CD38, BLTP2, LAMC2, FAM171A1, TMEM33, RUBCNL,
TIMM8B, ALB, AHNAK2, GARRE1, DDX21, LEFTY1, SGPL1, JMJD6, LGALS4, PDIA3, NNMT, RTP4, DOCK4, SDC1, XK, ATP5F1E, CRYBG1, TP53I3, GTF3A, PSMA7, ALG8, TNS3, SIGLEC1, LCK, TBC1D9B,
TAGLN, JAG1, C1QB, TM9SF3, DCN, NES, OBSL1, BTG3, SCRIB, CYP1B1, AAMDC, CDH6, ATP6V0E2, C2, HSD17B11, CXADR, EGFL6, BCAT1, PLAAT3, GNE, UBE2L6, DIDO1, PIN1, SIRT3, SCAF4,
FBP1, FCGBP, MMP10, ADD2, GREM1, TMX4, FABP1, TAP1, AMIGO2, CCNB1, ARHGEF6, YIF1A, EYA2, ADGRF5, EPYC, PRKD3, CD200, VTCN1, C1S, NME4, COL10A1, DET1, TXNDC9, RAI2, DNM1L,
EPCAM, RGS4, SEMA3F, LCP1, KRT5, KCTD14, PMEL, COX7B, NHS, MS4A4A, CDK2AP1, FKBP11, CNDP2, RASA4, CFB, CXCL11, FDPS, KRT15, PSMA6, AKT3, LUM, RRAS, BHLHE41, SNAI2, THEM6

Gene list: OXT
oxytocin/neurophysin I prepropeptide. This gene encodes a precursor protein that is processed to produce oxytocin and neurophysin I. Oxytocin is a posterior pituitary hormone which is synthesized as an inactive precursor in the hypothalamus along with its carrier protein neurophysin I. Together with neurophysin, it is packaged into neurosecretory vesicles and transported axonally to the nerve endings in the neurohypophysis, where it is either stored or secreted into the bloodstream. The precursor seems to be activated while it is being transported along the axon to the posterior pituitary. This hormone contracts smooth muscle during parturition and lactation. It is also involved in cognition, tolerance, adaptation and complex sexual and maternal behaviour, as well as in the regulation of water excretion and cardiovascular functions. [provided by RefSeq, Dec 2013] (NCBI Entrez Gene Database, 5020)
Link: https://ncbi.nlm.nih.gov/gene/5020
